POLR3C
Homo sapiens, CM4AI KOLF21J CRISPRi Gene Perturbation Atlas, Harmonizome

Up-regulated genes (279):
ADK PELO ZMYND15 PXT1 C20orf203 CD80 ATOH1 ACP7 ADAM18 TNFSF4 SYTL3 RGSL1 MRPL17 PPM1H KRT78 SLC30A2 CDC42EP1 ACMSD HYAL1 COL8A2 PLCL1 NACAD GIMAP4 BTK IL4I1
DEUP1 SLC45A2 ALG1L2 ASB18 PRPS1 HLA-G TSGA10IP TMIE OLIG3 AZGP1 RTN4R CEACAM16 SPINK9 ZNF555 KCNJ11 RASAL3 CLEC2L ABCG4 ERFE GRIN1 EMG1 ULK3 CDH22 ACBD5 SREK1
TFCP2L1 COL12A1 ZNF790 SLC31A2 H4C13 ARMC5 RNF207 ETFBKMT RSPH14 PLG DDX43 FBXO25 PRB2 KLHL12 COL15A1 MUC4 DEPTOR TNFRSF18 CXCL13 NIPAL2 SOHLH1 TMPRSS9 TENM2 ZNF726 RSAD2
PADI1 RSPH1 DPY19L2 SLCO1C1 GNAT2 COL6A5 LOC124900192 DRD4 ZDHHC11B PTF1A EPM2AIP1 SRP68 BBS5 PDK4 COL20A1 NLRP1 NCOA6 HYPK SELENBP1 NUTM1 USP14 FAM222A NBPF14 ABO GBA3
HGD IP6K1 FOXP3 TEX53 RNF144B KCNT2 WNT4 ZNF705D ARL8B ESAM OR2AG2 INHBA SULT2B1 CIST1 CYP21A2 EPHA10 NPIPB7 POM121L2 SLC2A5 MPI TNFRSF1B NACA2 LTF MATCAP2 AZIN2
PON1 LRRC73 SEZ6 HLA-DQB1 MMP21 KCND1 UAP1L1 IGSF10 SPATA7 ACSS1 CALHM1 RIMBP2 SLC22A14 XIRP2 TNMD ZNF736 CD200R1 CEACAM20 SLC2A2 KISS1 RGS17 LAIR1 DEFB105A C2CD4D KCNK7
ACTG2 DNAAF8 IMPG2 PRDM12 ADAT2 C1orf162 CATSPER4 NOL3 DLX4 FOSL2 TAS2R60 EPOP ARHGEF15 MID2 FBLN5 ETFA GPR149 OTOA SOST VAV1 RASA4 KCNA3 MARCOL DYDC1 BMP6
C9orf57 MINDY4B UBAP2L ZRANB1 IGFL4 GADL1 GOLGA3 ZNF441 TRIM38 ZGLP1 H4C6 EGFL6 MMEL1 C8orf90 TMPRSS12 SLC28A1 KBTBD11 LRRC38 SERTM1 SOHLH2 ZNF835 ASB14 DAO TVP23B DNAH5
TMEM200C ZNF766 LOC124902436 OR51A7 MTRF1 GCFC2 MESP2 SLC26A2 UBE2E2 TMTC2 PIH1D2 S100B RIMOC1 UBE3B MCC FRMD7 FOXJ1 IL21R MAST1 LRRC36 YPEL2 TBC1D9 SPAG8 CYP3A43 BLOC1S3
TNNI2 RASSF6 TES ADPRH CFP PCDHA13 CSRNP2 TAL2 DSN1 NNMT LRRN4CL CYP2J2 TMEM82 C16orf86 P2RX3 SIAH3 ABCC2 ATXN7L2 HAMP EPHX1 ANO3 ITK CDC20B CASQ2 ARHGEF17
ACVR2A EPAS1 PROC C2orf76 PCDHGA9 ZFTRAF1 ZNF804B SDR42E2 FAM186B LVRN SNX4 KHDRBS2 ERVV-1 SLA2 DNAJC17 OR52H1 SPMIP1 ZNF485 FMO2 NTAQ1 GPR68 ELF1 ZNF280D TRPM6 TMEM44
IRAG2 CCKBR AASDHPPT ZFP92
